CRCGN015_MCF10A.TP53.M_24H:N13
Homo sapiens, Harmonizome dataset Carcinogenome Chemical Perturbation Carcinogenicity Signatures

cobalt sulfate heptahydrate 100.3 um perturbation at 24 h in MCF10A.TP53.M (Carcinogenome)

Set type: small molecule perturbation
Association: gene-small molecule perturbation associations by differential expression of gene following small molecule perturbation
Measurement: gene expression by L1000 assay

Increased expression (32):
ALDOC, CEBPD, TSEN2, MAMLD1, GATA2, HBB, MMP1, CNRIP1, HBA1, CRELD2, TBC1D31, STAT3, BZW2, HGS, PTGS2, BNIP3L, CPA4, DENND2D, MYBL1, RFNG, WFDC1, PHKA1, LGMN, CHN1, CSAG2,
SSUH2, LOC112694756, FCER1A, BRD9, IL5, LARP1, SLC25A13

Decreased expression (36):
TRAPPC3, COG2, KIF14, LDHD, ANKRD10, ERC2, ACAA1, CBLL1, LPGAT1, MRPS15, ACSF2, COTL1, PCCB, CD320, TRAF6, BCAP29, HOXA7, COG5, MTERF3, MPC2, SRPK2, FBXO3, PPP2R3C, BAX, DEXI,
CBR3, COPS6, C1S, CHD1, PPM1D, TOR1A, RINT1, RPIA, LIG4, MRPS33, SLC35F6
